# Function Compromised Type Diabetes GSE106148 1

Organism: Homo sapiens
Source: Enrichr library RNAseq Automatic GEO Signatures Human
Set type: genes differentially expressed between conditions of a GEO RNA-seq study

Up-regulated or higher (250):
BRD9, ZNF436, DNAJB11, NAA16, WARS1, ETV6, PLPP3, SP100, ALDH1A3, STX3, GCNA, TP53BP2, SBDSP1, SLC35F1, IFT88, STK40, ZSWIM4, PITRM1, PPP4R1, UBD, BUD13, ATG16L1, OVGP1, DOT1L, TACSTD2,
DPY19L1, CEBPG, TTC9B, CREB5, RIPK1, PNP, IFNGR1, LRRFIP2, SLC7A11, IFITM10, GPRC5B, USP50, SERPINB8, NFKBIZ, SERPING1, DENND5A, HGS, UGDH, CDC14A, CD14, RSL24D1, MYC, TRIB2, TMPRSS9, CSF1,
TM4SF1, SBNO2, TMEM88, MED27, SPPL2A, MCM4, PGA3, MAP1S, ZNF432, AC006509.7, NPHP1, RNF10, SLC35F4, GEN1, DNAH7, GPRIN1, SLCO5A1, ICAM1, PPARD, RPS27, AP4B1, HSPA5, EIF3L, CLPX, NAMPTP1,
RBM3, CEP170B, CLTB, LCN2, SNRNP40, PRSS22, IL15, PASK, PDE4C, ASCC1, SCO2, ASXL1, RPL13A, SPHK1, IARS1, ZNF57, RINT1, XRN2, STAT5A, DGKD, TMEM67, MTHFD2, RIPK2, SEMA3B, RP11-392A14.9,
SNRPB, SAP30BP, TRIP10, SLC9A5, CCDC175, KRT18, CRY1, BLTP3B, FRMD3, FUT6, AC008592.3, CARS1, DAZAP2, IL12RB2, RSPH4A, CYLD, SRSF11, MBIP, RRS1, UBXN11, OGFRL1, BBS5, TC2N, POU2AF2, LIMS3,
EAF1, RRAGC, SLC4A5, HMGA1, PATL1, TMEM132C, SNAPC4, SYNC, MOK, UBR7, SPAG7, ZCCHC14, CCN1, NLRC5, CTAGE6, REST, RPS6KB1, ARHGAP21, CEMIP2, HSPA6, KDM6B, ZYX, RAD9A, RPS6KL1, NOB1,
ENY2, PHEX, CROCC2, DUSP23, PPP3R2, SMAD3, FOSL2, RP11-6L6.2, NCOA7, HIVEP2, GNA15, TET3, SPSB1, NPM1P19, CPLX4, AQP12B, DYRK4, ETS2, SH3BP4, TCF12, MBD2, MT1XP1, DDX21, RPL37, ARPC5L,
NIBAN1, SARS1, SLC15A4, UBE2E2, TRNAU1AP, PPP3CC, HNRNPA1L3, SLC38A1, TUBA1C, C4B, CASP4, SPTBN1, LSMEM1, RRP12, SNRPA1, AMPD1, TRPV6, NPIPB5, CYBB, RP11-641D5.1, DAPK2, SLC38A3, RPS29, PIWIL2, DHX57,
ABHD2, SMG1P3, LRRC8B, MICAL3, SH3BGRL2, GPAT3, TGFBR2, RPL30, CDKL4, HSPA9, NPIPB4, IFT57, UPP1, GARS1, FNDC7, CARD6, GPCPD1, ISG20, YWHAZ, SP140L, ABHD5, RP11-384K6.6, LRRC70, SERPINB1, RPGR,
NAA38, IQCK, QSOX1, SHCBP1, WDR43, TOM1, MASTL, RPL24, KRT7, PAN3, WWTR1, FNBP4, NCBP2AS2, NRF1, RASAL2, RP11-134F2.8, ARL4C, CPM, ETS1, DNAL1, TRPM6, ERN1, RELA, TRIM39, MTFR2

Down-regulated or lower (250):
AAAS ABCA2 ABCA3 ABLIM2 ABR AC006427.2 AC019097.7 ADAMTS13 ADAMTSL2 ADARB1 ADCY2 AGFG2 AGT ALDH1A1 ANKRD13B AQP7 ARHGEF9 ARMCX2 ARV1 ATF7IP ATP2A3 ATP2C1 ATPSCKMT B3GNT9 BBS9
BCKDHB C11orf71 C14orf93 C1GALT1C1 C20orf96 C6orf89 CACNG4 CAMKMT CARMIL3 CBX1 CCDC162P CCDC178 CCDC7 CCNB3 CDC25B CDC42BPA CDH10 CDK2AP1 CELF3 CELSR2 CEP63 CERK CERS2 CERS6 CFAP20DC
CLIP2 CNTN5 COL27A1 CPT1A CSRNP3 CTXND1 CXXC4 CYP4V2 DACH1 DEMA1 DNER DPAGT1 ECE1 EHBP1L1 EMB ENAM ENO2 EPHX2 EPOR EPS8L2 ERC2 FADS1 FAM50A FDFT1 FIG4
FLG FMN2 G6PC2 GNAO1 GOLGA2P7 GRAMD1B GRM4 GYG2 H1-0 H1-2 H1-4 H2AC6 H2BC21 H2BC5 H2BC7 H2BC8 HACD3 HSDL2 IGSF10 IMMP2L INS INSIG1 INTS3 IVNS1ABP KAT2A
KCNB2 KCNC1 KCNJ6 KCNK3 KCTD12 KIF26B KIFAP3 KLHL41 KRT222 LAPTM4B LARGE2 LARS1 LDAH LMBRD2 LMTK1 LOXL4 LRP10 LRP11 LSM4 LZIC MAN1A1 MAN1C1 MAPK12 MATCAP1 MINK1
MLXIPL MLYCD MPV17 MTSS2 MUC13 NACAD NAGA NALF2 NANOS1 NAT14 NCKIPSD NELL2 NEUROD1 NLGN1 NME4 NOL4 NOMO1 NOMO2 NOVA2 NRXN1 OLFM1 OMA1 OXNAD1 PACS2 PACSIN1
PAPSS2 PARM1 PCED1A PEMT PGAP6 PGR PIGU PIK3C2B PKP3 PLCXD3 PLEC PLPPR1 PLXNA3 PNMA8A PNPLA6 PPIP5K1 PPM1K PRAF2 PREPL PREX1 PRUNE2 PTPN18 PTPRT PTPRZ1 R3HDM2
RAB26 RAB29 RAB3C RAD51B RALGPS1 RAPGEF3 RASA4B RCOR2 REEP4 RIDA RIMBP2 RNF214 ROBO2 RP11-241F15.10 RP11-407N17.3 RP11-512M8.5 RPH3AL SCAPER SEMA5A SEPTIN6 SHISAL1 SKAP2 SLC22A17 SLC25A53 SLC30A8
SLC38A4 SLC44A3 SLC50A1 SLC6A6 SMC2 SMIM30 SMOC1 SMYD3 SOX13 SPATA18 SRCIN1 SRGAP2 SRGAP3 STAU2 STK32A STXBP1 SV2A SYNPO TBC1D5 TEKT4P2 TENM3 TENT5C TIGD2 TIMELESS TLK1
TLN2 TMEM132B TMEM147 TMEM150A TMEM164 TMEM219 TMEM236 TMEM35B TMEM45B TMTC2 TRAPPC1 TRNP1 TRO TTC3 UGP2 UPK3BL1 VEGFA WNK3 XPO1 ZHX1 ZMYM3 ZNF252P ZNF618 ZNF81 ZNF862

Study: GSE106148
